Organism: Saccharomyces cerevisiae
Source: BioGRID ORCS
Library: Yeast Editing Library (Kruglyak, 2022) (Cytosine Base Editing-Mediated Gene Perturbation, perturbation, BE3)
Format: Pool, phenotype screen
Genes scored: 4483
Analysis: Log2 Fold Change (L2FC)
Hit criterion: Score.2 (q-Value) < 0.05
Study: Schubert OT (2022), PMID 36326816

Hits (133):
- YDR341C (arginine--tRNA ligase): Log2FC -2.69
- LCB2 (serine C-palmitoyltransferase LCB2): Log2FC -2.08
- ARB1 (ATP-binding cassette family ATPase ARB1): Log2FC -1.6
- BUD23 (18S rRNA (guanine1575-N7)-methyltransferase): Log2FC -1.53
- RPA135 (DNA-directed RNA polymerase I core subunit RPA135): Log2FC -1.53
- DBP6 (putative ATP-dependent RNA helicase DBP6): Log2FC -1.52
- ROK1 (RNA-dependent ATPase ROK1): Log2FC -1.46
- GCD1 (translation initiation factor eIF2B subunit gamma): Log2FC -1.46
- FUN12 (translation initiation factor eIF5B): Log2FC -1.45
- DBP9 (ATP-dependent DNA/RNA helicase): Log2FC -1.44
- RPL3 (60S ribosomal protein uL3 RPL3): Log2FC -1.44
- POP1 (ribonuclease P/MRP protein subunit POP1): Log2FC -1.42
- DBP7 (putative ATP-dependent RNA helicase): Log2FC -1.41
- ECM16 (ATP-dependent RNA helicase ECM16): Log2FC -1.39
- TIF34 (translation initiation factor eIF3 subunit i): Log2FC -1.38
- TAD3 (Tad3p): Log2FC -1.37
- MRD1 (RNA-binding ribosome biosynthesis protein MRD1): Log2FC -1.35
- ACC1 (acetyl-CoA carboxylase ACC1): Log2FC -1.34
- CHS1 (chitin synthase CHS1): Log2FC -1.3
- ACS2 (acetate--CoA ligase ACS2): Log2FC -1.29
- MAK16 (ribosome biosynthesis protein MAK16): Log2FC -1.28
- DBP8 (ATP-dependent RNA helicase DBP8): Log2FC -1.28
- MID1 (Mid1p): Log2FC -1.27
- LCB1 (serine C-palmitoyltransferase LCB1): Log2FC -1.21
- FPR1 (peptidylprolyl isomerase FPR1): Log2FC -1.2
- NEW1 (New1p): Log2FC -1.19
- PWP1 (rRNA-processing protein PWP1): Log2FC -1.17
- RRN11 (Rrn11p): Log2FC -1.17
- RPS7A (40S ribosomal protein eS7 RPS7A): Log2FC -1.16
- TIF5 (translation initiation factor eIF5): Log2FC -1.15
- PAT1 (deadenylation-dependent mRNA-decapping factor PAT1): Log2FC -1.13
- RPA49 (DNA-directed RNA polymerase I subunit RPA49): Log2FC -1.13
- BMS1 (GTPase BMS1): Log2FC -1.12
- EPO1 (Epo1p): Log2FC -1.11
- GFA1 (glutamine--fructose-6-phosphate transaminase (isomerizing) GFA1): Log2FC -1.1
- RIA1 (GTPase RIA1): Log2FC -1.1
- RPS19A (40S ribosomal protein eS19 RPS19A): Log2FC -1.1
- DYS1 (deoxyhypusine synthase): Log2FC -1.09
- PTR3 (Ptr3p): Log2FC -1.08
- RPL19A (60S ribosomal protein eL19 RPL19A): Log2FC -1.07
- NOG1 (putative GTPase NOG1): Log2FC -1.07
- ERG25 (methylsterol monooxygenase): Log2FC -1.02
- TUS1 (Rho family guanine nucleotide exchange factor TUS1): Log2FC -1.02
- SEN15 (Sen15p): Log2FC -1.01
- PXR1 (telomerase inhibitor): Log2FC -1
- UTP18 (Utp18p): Log2FC -0.98
- MON2 (Mon2p): Log2FC -0.96
- PWP2 (snoRNA-binding rRNA-processing protein PWP2): Log2FC -0.94
- GCD6 (translation initiation factor eIF2B catalytic subunit epsilon): Log2FC -0.94
- BRE5 (Bre5p): Log2FC -0.93
- CDC1 (putative lipid phosphatase CDC1): Log2FC -0.92
- TRM5 (tRNA (guanine) methyltransferase): Log2FC -0.92
- THI7 (thiamine transporter THI7): Log2FC -0.9
- STT4 (1-phosphatidylinositol 4-kinase STT4): Log2FC -0.9
- RAP1 (DNA-binding transcription factor RAP1): Log2FC -0.9
- RET1 (DNA-directed RNA polymerase III core subunit RET1): Log2FC -0.9
- PCM1 (phosphoacetylglucosamine mutase PCM1): Log2FC -0.88
- REI1 (Rei1p): Log2FC -0.86
- FHL1 (Fhl1p): Log2FC -0.86
- TRL1 (tRNA ligase): Log2FC -0.83
- TIF35 (translation initiation factor eIF3 core subunit g): Log2FC -0.82
- SXM1 (Sxm1p): Log2FC -0.8
- FAL1 (ATP-dependent RNA helicase FAL1): Log2FC -0.79
- YJR151W-A (uncharacterized protein): Log2FC -0.79
- CIN4 (Arf family GTPase CIN4): Log2FC -0.78
- RRB1 (ribosome biosynthesis protein RRB1): Log2FC -0.76
- MCK1 (serine/threonine/tyrosine protein kinase MCK1): Log2FC -0.76
- DED81 (asparagine--tRNA ligase DED81): Log2FC -0.7
- YBR190W: Log2FC -0.68
- NOP7 (mRNA-binding ribosome synthesis protein NOP7): Log2FC -0.67
- TSR1 (small subunit rRNA maturation protein TSR1): Log2FC -0.63
- SSY1 (Ssy1p): Log2FC -0.62
- DUS3 (tRNA dihydrouridine synthase DUS3): Log2FC 0.55
- SKI2 (SKI complex RNA helicase subunit SKI2): Log2FC 0.57
- PRE9 (proteasome core particle subunit alpha 3): Log2FC 0.61
- PPQ1 (protein-serine/threonine phosphatase): Log2FC 0.65
- PPG1 (putative serine/threonine-protein kinase PPG1): Log2FC 0.67
- RGT2 (glucose sensor): Log2FC 0.68
- INO2 (Ino2p): Log2FC 0.68
- DPH1 (2-(3-amino-3-carboxypropyl)histidine synthase): Log2FC 0.69
- VAS1 (valine--tRNA ligase): Log2FC 0.72
- HEM3 (hydroxymethylbilane synthase): Log2FC 0.76
- MSH1 (mismatch repair ATPase MSH1): Log2FC 0.76
- TOM40 (TOM complex pore protein TOM40): Log2FC 0.79
- HXT3 (hexose transporter HXT3): Log2FC 0.81
- GLE2 (RNA export factor GLE2): Log2FC 0.82
- POL12 (DNA-directed DNA polymerase alpha subunit POL12): Log2FC 0.84
- SAT4 (serine/threonine protein kinase SAT4): Log2FC 0.84
- LUG1 (Lug1p): Log2FC 0.85
- CCT3 (chaperonin-containing T-complex subunit CCT3): Log2FC 0.88
- SKI3 (SKI complex subunit tetratricopeptide repeat protein SKI3): Log2FC 0.89
- SIT4 (type 2A-related serine/threonine-protein phosphatase SIT4): Log2FC 0.91
- BNA1 (3-hydroxyanthranilate 3,4-dioxygenase): Log2FC 0.94
- MRPL35 (mitochondrial 54S ribosomal protein mL38 MRPL35): Log2FC 0.95
- PRE2 (proteasome core particle subunit beta 5): Log2FC 0.95
- PET9 (ADP/ATP carrier protein PET9): Log2FC 0.96
- MBF1 (multiprotein-bridging factor 1): Log2FC 0.96
- PPM1 (leucine carboxy methyltransferase): Log2FC 0.97
- PUP3 (proteasome core particle subunit beta 3): Log2FC 0.97
- UFD2 (ubiquitin-ubiquitin ligase UFD2): Log2FC 0.99
- URA4 (dihydroorotase): Log2FC 1.02
- HEM13 (coproporphyrinogen oxidase): Log2FC 1.05
- MGE1 (mitochondrial nucleotide exchange factor MGE1): Log2FC 1.05
- PAC10 (tubulin-binding prefolding complex subunit PAC10): Log2FC 1.1
- SPT10 (Spt10p): Log2FC 1.1
- HXK2 (hexokinase 2): Log2FC 1.11
- RPT6 (proteasome regulatory particle base subunit RPT6): Log2FC 1.12
- PRE1 (proteasome core particle subunit beta 4): Log2FC 1.14
- VID22 (Vid22p): Log2FC 1.14
- TIM23 (protein transporter TIM23): Log2FC 1.14
- CTK2 (Ctk2p): Log2FC 1.15
- ALD6 (aldehyde dehydrogenase (NADP(+)) ALD6): Log2FC 1.17
- PRE7 (proteasome core particle subunit beta 6): Log2FC 1.21
- YMR153C-A: Log2FC 1.21
- GPM1 (phosphoglycerate mutase GPM1): Log2FC 1.23
- SUA7 (transcription factor SUA7): Log2FC 1.23
- SAM35 (SAM complex subunit SAM35): Log2FC 1.26
- APJ1 (Apj1p): Log2FC 1.29
- STI1 (Hsp90 cochaperone STI1): Log2FC 1.35
- TRR1 (thioredoxin-disulfide reductase TRR1): Log2FC 1.37
- UMP1 (Ump1p): Log2FC 1.4
- CDC19 (pyruvate kinase CDC19): Log2FC 1.43
- SEC61 (translocon subunit SEC61): Log2FC 1.53
- PDC1 (indolepyruvate decarboxylase 1): Log2FC 1.56
- PUP1 (proteasome core particle subunit beta 2): Log2FC 1.59
- PRE3 (proteasome core particle subunit beta 1): Log2FC 1.69
- SAM37 (SAM complex subunit SAM37): Log2FC 1.69
- QNS1 (glutamine-dependent NAD(+) synthetase): Log2FC 1.71
- ZPR1 (zinc finger-containing protein ZPR1): Log2FC 1.81
- PRE6 (proteasome core particle subunit alpha 4): Log2FC 1.9
- ERV1 (flavin-linked sulfhydryl oxidase): Log2FC 1.94
- CHP1 (ribosome-associated Tef1p biogenesis chaperone CHP1): Log2FC 1.98
- SND3 (Snd3p): Log2FC 2.2

Screen: Increased/decreased protein abundance (SSA1 (YAL005C)) in BY4741
Authors screened for genes whose perturbation by a cytosine base editor resulted in modified abundance of a GFP tagged reporter protein (SSA1 (YAL005C))|Authors used FACS to isolate cell populations which very high or very low GFP.|Genes with a significant  negative logfold change show high abundance in low GFP populations compared to high GFP populations suggesting perturbation of the gene results in decreased abundance of the tagged gene.|Genes with a signigicant positive logfold change show high abundance in high GFP populations compared to low GFP populations suggesting perturbation of the hit gene results in increased abundance of the  tagged gene.
Cells: BY4741 (Saccharomyces cerevisiae)
Setup: Timecourse, 9 Hours
Phenotype: protein/peptide accumulation
